Expression In HSALR 20B Myotonic Dystrophy Mice Treated With ASO 445236 Vs Untreated HSALR 20B Mice GSE38962
Mus musculus, Enrichr library HDSigDB Mouse 2021

Study: GSE38962
Set type: gene signatures collected for Huntington's disease research
Resource: https://www.hdinhd.org/

Genes (552):
Rab32, Tuba4a, Ncf4, Whr1, Osbpl3, Ctnna3, Lancl1, Kcnk13, Wbp1, Akap6, Fbxo34, Tceal5, Ifit3, Dram1, Crcp, Chst3, Cntnap4, Dut, Adamts20, Birc5, Polk, Zdhhc3, Plcg2, Tg, Ahnak,
Dusp11, Scrib, Col6a2, Napb, Strn4, Hspb1, C1qtnf1, Sft2d2, Ube4b, Elmo3, Casp1, C2, Hlx, Uck2, Dagla, Ccne2, Abcg8, Ntrk2, Mapda, Ppic, Panx1, Atp6v1a, Stk32b, Irf3, Kcnc1,
Mfsd1, Nt5e, Trpv2, Acss1, Gpnmb, Tmem209, Apip, Dzip1, Tbc1d31, Wnt4, Cpne2, Rgs10, Fgf10, Pla2g12a, Cdnf, Kcnab1, Twist1, Mmp3, Cnmd, Mmp14, Dnaja4, Tmem161a, S100a4, Coasy, Ccdc136,
Dok5, Hipk3, Erf, Osbpl10, Brcc3, Ang6, Cert1, Adarb1, Icmt, Gorasp1, Traf3, Pthlh, Elovl1, Igfbp5, Reep5, Hnrnpl, Sdcbp, Sart1, Tsr2, Bet1, Ccl4, Timm9, Kcnab2, Defa31, Hsdl1,
Styx, Olfm1, Farp1, Serinc2, Prkn, Smc3, Sun5, Plekha2, Bex6, Emilin2, Sort1, Slc1a3, Syncrip, Atp2b4, Dicer1, St3gal5, Shisa4, Pdlim3, Inpp5f, Fam171b, Cox11, Mfge8, Rars2, Spag11b, Cotl1,
Enox2, Fam53b, Bard1, Ppp2r5c, Phka1, Riiad1, Golt1a, Rab10, Lsp1, Ankrd1, Ifngr2, Atf3, Myh1, Ptx3, Septin6, Bdh2, Cd83, Uap1l1, F2rl3, Mustn1, Rsph1, Ccl25, Stxbp4, Tiam2, Rbm47,
Nucleolin, Pank2, Aopep, Mb, Kcnip2, Glb1, Tgfbr1, Plek, Selenop, Aoc2, Vldlr, Pdxdc1, Chek2, Ptpn6, Fundc1, Clcn1, Pacrg, Catsper2, Lrp11, Tubb6, Prkab2, Siglecl2, Coro2a, Csrp3, Ptpro,
Mreg, Mgl2, Csf1, Vav1, Ripk2, Shisa5, Smtnl1, Gcnt2, Zzz3, Otub2, Tnip1, Tmem9, Tfdp2, Tead4, Scube2, Cib2, Phlda3, Sh3rf2, Grk2, Nlrc3, Dlgap4, Klf5, Rpl21, Btbd9, Fhod1,
Tnfaip2, Smyd3, Hspa2, Cdkn1a, Pkig, Med12, Nusap1, Vcam1, Plekhb1, C1galt1c1, Ube2l6, Gdnf, Dolpp1, Phex, Plp2, Grn, Pi16, Sln, Ctnnbl1, Vgll2, Tada3, Calm3, Hal, Zkscan2, Itga5,
Tbc1d16, Ghr, Prkcz, Ctsk, Lta4h, Slc37a4, Plaat1, Pclo, Fbp2, Bin1, Klhl8, Hspb7, Hdgf, Ncam1, Rhbdd1, Hnrnpa1, Nap1l1, Trappc14, Cd68, Arhgap24, Cd177, Osgin1, Yipf6, Dpt, Cacng1,
Pex13, Tiam1, Fxyd2, Il23r, Slu7, Khk, Dhdh, Atp9a, Renbp, Gstp1, Tgfb3, Kcnk2, Gmfg, Sesn2, Hexb, Mtap, Midn, Alpk3, Ddit3, Ccl8, Sh3pxd2b, Lmcd1, Adamtsl5, C2cd2, Cox7b2,
Sema6b, Hagh, Bmper, Megf10, Usp28, Dnajb2, Gtf2ird1, Gdap1, Dnase1l1, Ethe1, Asb12, Rgcc, Prdm9, Ltbp4, Aldh1l2, Ifit2, Morn2, Ctss, Ngfr, Apbb1, Serping1, Trem2, Lsg1, Emb, Ccndbp1,
Fbxl5, Caprin1, Ramp3, Tk1, Nrap, Nit2, Scara5, Denr, Idi2l, Ush1c, Gpx3, Sec22c, Aff4, Sat1, Cd84, Pdlim2, Cd300lf, Rnmt, Hhipl1, Tspan17, Ubqln1, Mmp28, Uevld, Slc2a6, Map3k7cl,
Tnfrsf12a, Nudt6, Gbp2b, Pou4f1, Frat2, Kcnk15, Serhl, Aimp2, Ubtd2, Kif2a, Bbc3, Mllt3, Klrk1, Nckap1l, Dnai1, Cipc, Hnrnph1, Fam184b, Dlat, Ankrd40, Slc40a1, Gopc, Dgkh, Cd74, Fbrsl1,
Mybl2, Asph, Mt3, Fam78a, Arhgef10l, Tmem131, Irf5, Rasl11b, Slc45a3, Nrsn1, Zfp36l2, Abat, Reep6, Akt2, Tmem53, Plcd4, Mettl1, Ptprd, Klhl30, Rnf11, Rps6ka3, Smyd2, Amd1, Zbtb38, Rad52,
Pemt, Cobl, Xrcc2, Lgals3bp, Wdr70, Rab6a, Vamp1, Mknk2, Adamts2, Idh3a, Golga3, Ogn, Cmtm4, Mrps34, Nudt5, Spsb1, Fhl1, Utp6, Med19, Kif1b, Slc25a44, Hid1, Odf2, Tmem106c, Dock3,
Vps37b, Fbxo31, Casr, Tmem143, Atp1b4, Camk2d, Ppargc1b, Lin7c, Ash2l, Polr2c, Retreg1, Popdc3, Dram2, Cntnap2, B3gat1, Mbp, Tma7, Fam204a, Nxn, Gldn, Pard6g, Pigq, Sgpl1, Arl3, Slc1a1,
P2ry6, Arhgap30, Kcp, Mau2, Lgals9, Carnmt1, Stab1, Plac8, B2m, Prrc1, Tppp3, Nsun5, Ctsc, Mmd, C1qa, Kcnip1, Ociad2, Tbc1d1, Nudt16, Ctsb, Lmnb1, Nectin3, Ms4a7, Apcdd1, Snx13,
Cxadr, Apoe, Fzd5, Akr1a1, Porcn, Mybpc1, Actc1, Gabrd, Vkorc1l1, Hcfc1r1, Sbf1, Fbl, Lrrc20, Irf8, Tjap1, Helb, G6pc2, Gjd4, Plekhf2, Inppl1, Slc39a12, Lgals3, Bhlhe22, Cdc42ep5, Usp18,
Csnk1d, Sirpa, Dhrs9, Sat2, Scn4b, Crip3, Uggt1, Arhgap44, Dcun1d2, Tle1, Arfgap2, Myo1f, Tst, Vps45, Clk2, Ceacam16, St6galnac4, Slco2b1, Sema3f, Nsmce2, Cstf3, Uvrag, Amhr2, Il4i1, Rhobtb2,
Nus1, Pnck, Copg1, Ly9, Tceal8, Pacsin3, Celf2, Sun2, Sctr, Tram2, Scnm1, Tmem62, C4b, Man2b1, Pear1, Pop7, Acot7, Hnrnpll, Pcdhb19, Otud7b, Ndufb4, Pld4, Cspp1, Mfng, Xirp1,
Slc47a1, Acsl6, Mta3, Casq1, Hfe, Nfatc2, Hnrnpul1, Slamf9, Pigo, Cimap3, Dlec1, Spsb2, Laptm5, Vipr2, Rmp64, Trappc5, Il33, Leprotl1, Chrnb1, Adgre1, Pkdcc, Trit1, Meak7, Rala, Pola2,
Slc25a33, Rom1
